Silenced gene: ATG16L1
Species: Homo sapiens
Database: CM4AI KOLF21J CRISPRi Gene Perturbation Atlas, Harmonizome

Up-regulated genes (288):
ABCA13, ACOT12, ADAMTSL5, ADIRF, ADTRP, AGAP2, AIFM3, ALDH4A1, ALOX15, ALOX15B, ALOXE3, AMN, AMY1A, ANGPTL5, ANGPTL8, ANKRD34A, ANKRD63, ANKS4B, ANXA2R, AOC3, AP1S2, APBB1IP, APOL1, ARHGEF15, ASAH2,
ASB11, ASB5, ASCL2, ASDURF, ATOH8, ATP13A3, BARX1, BICDL1, BTBD19, BTC, C17orf58, C19orf73, C1QTNF9B, C2orf66, C5AR2, C6orf118, CAMK1G, CCDC34, CCNA1, CCNI2, CDC42BPA, CDH17, CERKL, CFAP157, CFAP276,
CFAP45, CFAP97D2, CFB, CFHR3, CGB7, CH25H, CHRNA10, CHRNB1, CLCN7, CLEC18B, COCH, COL15A1, CRB3, CRYZL1, CSAG3, CTXND1, CXCL1, CXCR5, CYLC2, CYP26A1, CYP26B1, CYP4B1, DARS1, DIO1, DMRT3,
DNAI7, DNTT, DOK7, DPF3, DRD3, DSPP, DUSP15, DUXB, DZANK1, F13A1, FAM110A, FAM135B, FAM186A, FAM9B, FCHSD1, FEM1A, FOXS1, FUT3, GABRA5, GABRA6, GALR3, GARIN1A, GATA3, GBX2, GDNF,
GLIPR1L2, GLRA3, GNL1, GOLGA8H, GOLGA8K, GPR146, GPR162, GPR21, GPRC5D, GRXCR1, H2AC6, H2BC10, HCRTR1, HLX, HNF1A, HYAL2, IBA57, IBSP, IQCF3, IQCM, ITFG2, JSRP1, KCNA7, KCNC3, KCNF1,
KCNT1, KLHL26, KRT80, KY, LCN12, LENG8, LGALS2, LGI1, LHX2, LOC122539214, LRP2BP, LRRC43, LRTM3, LTB, LY6G5C, LY96, LYL1, MAGEB3, MESP1, MGAM, MIA, MNX1, MS4A13, MYL4, NAALAD2,
NAT16, NDNF, NEUROD4, NID1, NIM1K, NIPAL4, NKPD1, NKX6-2, NMUR1, NOD2, NOX3, NPC1L1, NPHS2, NUGGC, NXN, NXPH3, OR14A2, OR3A1, OTC, OVOL1, P2RY2, PAPOLB, PARG, PCDHA3, PCDHA8,
PCDHGA12, PCDHGB5, PCDHGC5, PCM1, PDE1B, PF4V1, PGA5, PGBD4, PLA2G2A, PLAA, PNLIPRP1, PNLIPRP3, PON3, POU3F2, PRMT9, PROX2, PROZ, PRSS21, PRSS27, PRSS36, PTGFR, PTH2, PXMP4, RAB36, RAD51AP2,
RASSF10, RBM10, REN, RFX1, RFX6, RGCC, RGS21, RIIAD1, RNASE6, RNF222, RNF39, RPL3L, RSPH10B2, RSPO1, RTBDN, RWDD3, SCN10A, SEL1L2, SERF1B, SGK2, SLC15A4, SLC18A1, SLC22A14, SLC22A31, SLC25A4,
SLC26A4, SLC26A9, SLC38A1, SLC46A1, SLC5A8, SLCO2B1, SLITRK1, SLX1A, SMCO2, SNTN, SOCS6, SORT1, SPAM1, SPATA2L, SPATS1, SPMIP9, SRA1, SSU72, ST18, STIP1, STK24, STX11, SULT2A1, SYT15B, TACR2,
TAF11, TAFA4, TBX3, TCAP, TEKTIP1, TGM2, TM4SF1, TMC2, TMEM213, TMEM235, TMIGD2, TNFSF13, TPPP, TPPP3, TPST1, TREH, TRPC7, TSTD2, TTC29, TUT7, TXLNG, UGT2B7, UPK3B, USP49, USP5,
VCX3A, VMO1, VSX1, VTCN1, VWA2, WNK1, ZAN, ZAR1L, ZNF541, ZNF718, ZNF831, ZNF843, ZNF98
